PCNA
Homo sapiens, Harmonizome dataset CM4AI KOLF21J CRISPRi Gene Perturbation Atlas

proliferating cell nuclear antigen. The protein encoded by this gene is found in the nucleus and is a cofactor of DNA polymerase delta. The encoded protein acts as a homotrimer and helps increase the processivity of leading strand synthesis during DNA replication. In response to DNA damage, this protein is ubiquitinated and is involved in the RAD6-dependent DNA repair pathway. Two transcript variants encoding the same protein have been found for this gene. Pseudogenes of this gene have been described on chromosome 4 and on the X chromosome. [provided by RefSeq, Jul 2008] (NCBI Entrez Gene Database, 5111)

Set type: gene perturbation
Association: gene-gene perturbation associations by differential expression of gene A following perturbation of gene B
Measurement: gene expression by RNA-seq

Increased expression (248):
PRRT4, GJD4, S100A1, CRYGN, GJD2, CDKN2A, B3GNT9, MS4A13, LVRN, PGA5, KCNE2, PPIAL4G, UBE2U, FGFR3, PTGER3, PTGER2, MROH2B, C1QTNF2, UBA7, SPNS2, GPR183, GAD1, TMEM132C, SPAG8, CSF3,
NPC1L1, KL, KIF19, TMEM81, GATA3, TNMD, RP1, PAX7, PSD4, CD22, ARSH, ALDH8A1, LEP, SGCA, ERAP2, FGF9, RNASE1, PRSS27, CYP4B1, MMP10, TPTE, FOXD1, MAGEB16, CELF6, PCDHB12,
TRIM17, MAGEA2, DCAF4L1, C1orf87, GFRA3, EPPIN, PCDHB14, NKAPL, CAPN14, RLBP1, LOC107986837, ZNF597, TAS2R5, NTRK2, GPR75, ELF3, CD96, ZNF469, TNFRSF19, ECEL1, LRG1, AKR1C1, SSTR3, TFEC, DIRAS2,
TAL2, LYNX1, C11orf86, CA1, OLIG3, IL4, GOLGA7B, NOD2, MYBPC3, UMOD, SGPP2, ELSPBP1, OR2A14, LMO1, PDE7B, RFPL2, TNS2, KLF1, FAM209B, ALOXE3, TBATA, ZNF843, KLK6, KLK4, H1-8,
CHRNA1, HK3, TBXA2R, FAM209A, TRIM55, KASH5, CABCOCO1, CAMK2B, CCDC190, DEFB131B, PAGE4, CLEC4C, HUS1B, ITPRID1, MEIOSIN, PRR35, SLN, PAQR9, GPRC6A, CASQ1, CIMAP2, SPMAP1, CXorf58, SMPD3, GOLGA8M,
CFH, LOC124902436, MOS, MESP2, H4C14, RBM24, SMIM45, DLX3, INSYN1, CTSO, ATP10B, RGS4, UPK1A, BDKRB1, AMER3, NUTM2B, PLGLB1, MAEL, PRAM1, DBX2, SHOX, KPNA7, SMYD1, FUT3, LAMP3,
TMEM40, ADAM29, SDSL, SLX1B, NELL1, LYZL2, RNF148, RTN4RL1, ASAH2, OR9Q1, SMPX, MYOCOS, CSTA, BTNL2, CLDN34, CTAGE9, ZNF703, ELFN2, CCN6, C2orf66, NIM1K, RSAD2, MYZAP, NPPA, SV2B,
BNC1, BGN, DST, TENM4, FBXO6, CREB3L2, ADRA1A, ARHGEF25, C1orf146, SPC24, TBP, POU3F4, BRWD1, RNF5, CCR5AS, SFT2D1, LMTK1, LARS2, ATG9B, TMEM190, WNK4, KIF21A, EPB41L3, USP9X, AP1B1,
LRRC40, HINT3, DYDC1, PRPF40B, ANKMY1, ZC3H14, MASP2, ANXA9, CD36, CEL, CD164L2, VWA5B1, ZNF221, BRINP2, KCNK13, LRRC4, PNPLA8, TBC1D13, ACRV1, MINDY4, PRKD1, GPHA2, BRINP3, ATXN7L3B, ISOC2,
MRPS21, MMP24, ZCCHC10, ATP6V1E1, PDXDC1, ABCA3, ERLIN2, MTPAP, MAP4K4, EPPK1, ZDHHC6, PLCB4, WASHC2C, DAXX, AFF2, NADSYN1, NCAPG2, FAM86B1, VGF, TAGLN2, KIF5C, CREBL2, MDH1

Decreased expression (106):
GALNT1, TMPRSS9, SLFN5, CACNG5, NUTM1, MOGAT1, TEPSIN, UNC5A, ZNF404, PCDHA6, TMEM233, BATF2, ADAM21, WDR72, NTNG2, C19orf38, AZU1, PRCD, PCDH8, NLRP10, FSCN3, KDM6B, RGPD6, MTTP, UNC13C,
ABCG5, OSTN, EPOP, TRHR, CRTAC1, MUSTN1, LOC114841035, SOWAHD, B9D2, NPM2, SPATS1, NAT2, MEIS1, C6orf163, ZNF446, PADI3, NXNL2, PELI3, AMOT, GRINA, MMP25, HIP1R, CDK9, CNIH1, SLC41A2,
FRMD4A, MGAT5, RNF115, OGFRL1, ZNF830, ATP6V1C1, SCNN1A, SRSF9, SPDYE17, ZNF408, LAP3, MCOLN3, NAT1, ZW10, A4GALT, VWC2, UBQLN2, CIART, IL6R, CHST1, OSBPL7, SHANK3, RRM1, ZSCAN31, NIBAN3,
STAB2, CAPNS1, HSD11B1L, PPP1R14B, MTF1, CA12, LAPTM4B, DIXDC1, FBXO33, SMC2, EEF2KMT, B4GAT1, RPIA, ZNF627, CCT8, TTYH1, RILP, SLC27A4, MAP3K4, CCDC51, GPR137, CFDP1, HACL1, HYCC2, TSPAN17,
SYT9, VDAC3, ANKRD36, GRM8, KRABD2, TOR1AIP1
